# LOX-1_OE_GDS4262_433_human_HAECT - aortic endothelial cell line - 6 Hours

Organism: Homo sapiens
Source: Harmonizome dataset GEO Signatures of Differentially Expressed Genes for Gene Perturbations
Set type: gene perturbation
Association: gene-gene associations by differential expression of gene A following perturbation of gene B
Measurement: gene expression by microarray

Increased expression (200):
ABCG4, ACAD10, ACSF2, ACSS2, ADGRG2, ANKRD18A, ARHGEF2, ARPC2, ATOH1, ATP10D, BACH1, BASP1-AS1, BCO2, CALHM6, CASC22, CAV1, CAVIN4, CCDC177, CCDC18, CCDC42, CCDC74B, CCL2, CDK11A, CEACAM6, CFAP36,
CNOT8, CORO1C, CPNE1, CST9L, CYB561D1, CYP4Z2P, DEFB132, DGAT1, DNAJC8, DNM3OS, DPH3, DUSP3, ECM2, EDARADD, EPS15, ERGIC1, EXOSC7, FAM24B, FAM9A, FEZF2, FNDC9, FREM2, GCNT1P1, GCNT4, GDF3,
GHITM, GOLM2, GSK3B, GSTA3, HAO2, HMGB1, HNRNPA3P1, HPSE, HSD17B14, HTR2B, IER2, IGLV1-40, IL20RA, IRF2BPL, ITGAM, KHDC3L, KIAA0232, KIF12, KIF2B, KLHDC4, KRTAP9-3, LCA5L, LCN15, LHFPL1, LINC00305,
LINC00326, LINC00358, LINC00479, LINC00690, LINC00705, LINC00877, LINC01133, LINC01187, LINC02912, LOC100129603, LOC100506083, LOC100507283, LOC101927450, LOC101928505, LOC101928988, LOC101929241, LOC220077, LOC257152, LOC286191, LOC339622, LOC441666, LOC643659, LRP4, LRRFIP2, LUZP4,
MALRD1, MAST3, MCEE, MCM10, MED22, MIS12, MMP27, MUL1, NDRG4, NKRF, NOA1, NTRK3-AS1, NUDT16L1, OR10H1, OR52A1, OR8G1, OSR2, PCDHB9, PDLIM5, PHEX, PHKA1-AS1, PLIN4, PMS2P3, POLR2M, PP13439,
PPP2R5B, PRKCSH, PRXL2B, PSG2, PTPRM, QDPR, RAB2B, RALGAPB, RASSF3, RGL1, RNF11, RPL17, RPS26, RPS6KA2, RYR1, SCGB1C1, SDHAP1, SDR39U1, SEC22C, SEZ6L2, SH3GLB1, SIGLECL1, SLC25A51, SLC2A10, SLC2A4,
SLC3A1, SMAD5, SMURF2, SNN, SNRPC, SNX29, SOSTDC1, SPATA33, SPATA42, SPESP1, SRM, SRP72, SRP9, SSH2, ST7L, STARD13-AS, STRN4, TAPBP, TBPL1, TCEAL3, THBS4, TMEM109, TMOD1, TMPRSS12, TNNI3K,
TNS2, TOMM70, TOPBP1, TRIM22, TRIM27, TSPO2, TTLL11, TTPA, UBE2L6, UBE3C, UNC119, UPK2, UQCC1, USP18, USP30-AS1, UTP15, VAMP7, WDR41, WDR97, WSB2, WT1-AS, YIPF5, ZNF236, ZNF295-AS1, ZNF561

Decreased expression (282):
ABCD4 ABHD12B ADAM18 ADAM3A ADGRA1 AFDN-DT ALG10B ALX1 ANKRD20A5P ANKRD34A ANKRD45 ARL6IP1 ASXL3 ATP13A4-AS1 ATXN8OS BARX2 BRDT C3 CAP1 CARD14 CARD18 CCDC26 CCDC69 CCK CDC14C
CDC45 CDH9 CDKN3 CEACAM8 CENPT CERT1 CES1 CHD1 CHID1 CIMIP4 CLPTM1 CMTM2 CNR1 COLEC10 COLEC11 COLQ COQ8A COX7B2 CPN2 CPO CRB2 CTBP2 CUBN CYP4Z1 DACH2
DDA1 DDX20 DTL DUT EIF3E EIF4A3 EIF4E ERC2 ERV3-2 FAM187B FAM216B FAM230C FAM43B FBXO31 FBXO5 FHL1 FKBP14 FLJ12825 FLJ33534 FOLH1B FOXP1 FPGT FRMPD3 FTH1P5 FXR2
G6PD GALNTL5 GALR3 GIT1 GLRA2 GMNC GMNN GPD1L GPR176 GPR84 H2BC11 H3C1 HBBP1 HBD HCRTR2 HEG1 HESX1 HIBCH HLA-F HMGN5 HMGXB3 HSFX2 HSPC081 HSPD1 HTR3B
HYAL6P IFNA8 IGKV1D-8 IL23R IL33 IRX4 IYD KCNA5 KIAA0753 KIF28P KIR3DL1 KLRB1 KLRC4 KRTAP10-12 LCN1 LEFTY2 LILRB5 LINC00102 LINC00112 LINC00544 LINC00556 LINC00587 LINC00656 LINC00887 LINC00968
LINC01148 LINC01222 LINC01282 LINC01550 LIPI LOC100049716 LOC100129620 LOC100131532 LOC100240735 LOC100288181 LOC100288893 LOC100507391 LOC100507494 LOC101926915 LOC101927058 LOC101927196 LOC101927502 LOC101927592 LOC101928001 LOC101928386 LOC101928551 LOC101928767 LOC101928851 LOC101929622 LOC101929681
LOC101929690 LOC152225 LOC158863 LOC255177 LOC286190 LOC400692 LOC400768 LOC642426 LOC652993 LOC653160 LOC93463 LRTM3 MAF MAGEB6 MAGI2-AS2 MATK MED7 MELK MLNR MOB1B MRPL39 MS4A5 MTMR11 MUC3B MYBPC3
MYCBP2 NADK2-AS1 NCAPG NEBL-AS1 NECTIN3-AS1 NKAIN2 NOL9 NPBWR1 NRG4 NTHL1 NUP210L OCR1 ODF2L OR2B3 OR5I1 OR5K1 OR7A17 PALM2AKAP2 PANX3 PCAT19 PIGV PLPP3 PODXL POLG2 POMZP3
POU1F1 PRAC1 PRDX5 PREX2 PROX2 PSPN PTDSS2 PTGES2 PXDNL RAB5B RAD18 RALYL RANBP6 RAP1A RBFOX2 REEP2 RGS18 RLBP1 RNASE11 RNF115 RNF144A RNF181 RTN4RL1 SAV1 SEMA6A
SEPTIN12 SERPINI2 SH3BP5L SHOX SIGLEC17P SIK3 SLC22A12 SLC25A19 SLC25A31 SLCO6A1 SNX9 SOX9 SPANXB1 SPIC TAAR1 TAF12 TAF5 TCAIM TCAM1P TCN1 TDRD6 TGM7 THYN1 TIMELESS TLE2
TLR7 TLR8-AS1 TMEM163 TMEM235 TMEM50A TMEM74B TPTE TRIM25 TRPC4 TSPAN33 TTPAL TTTY2 TVP23A UBE2F UBE2M UHRF1 UPK1A UQCRH VAC14-AS1 VWA3B WDR43 WFDC3 XK ZC3H12C ZC3HAV1L
ZDHHC4 ZFYVE21 ZNF251 ZNF407-AS1 ZNF439 ZNF600 ZRANB3

Study: GDS4262
Link: http://www.ncbi.nlm.nih.gov/geo/query/acc.cgi?acc=GDS4262
